Organism: Homo sapiens
Source: Enrichr library LINCS L1000 Chem Pert
Set type: genes differentially expressed after treatment with a drug or compound
Resource: https://clue.io/

Up-regulated or higher (41):
- ABI2 (abl interactor 2)
- ANAPC5 (anaphase promoting complex subunit 5)
- APMAP (adipocyte plasma membrane associated protein)
- ASAP3 (ArfGAP with SH3 domain, ankyrin repeat and PH domain 3)
- ASPN (asporin)
- ATG3 (autophagy related 3)
- BIRC5 (baculoviral IAP repeat containing 5)
- CCKBR (cholecystokinin B receptor)
- CDC14B (cell division cycle 14B)
- CES2 (carboxylesterase 2)
- CIB2 (calcium and integrin binding family member 2)
- CLEC7A (C-type lectin domain containing 7A)
- COIL (coilin)
- COPS8 (COP9 signalosome subunit 8)
- CPNE6 (copine 6)
- CPOX (coproporphyrinogen oxidase)
- CPS1 (carbamoyl-phosphate synthase 1)
- DPY19L4 (dpy-19 like 4)
- DTNA (dystrobrevin alpha)
- EIF5A (eukaryotic translation initiation factor 5A)
- ENPP1 (ectonucleotide pyrophosphatase/phosphodiesterase 1)
- FAM114A2 (family with sequence similarity 114 member A2)
- FAM149B1 (family with sequence similarity 149 member B1)
- FAM234B (family with sequence similarity 234 member B)
- GPC4 (glypican 4)
- HAVCR1 (hepatitis A virus cellular receptor 1)
- HLA-DRA (major histocompatibility complex, class II, DR alpha)
- HTR1B (5-hydroxytryptamine receptor 1B)
- ITGA4 (integrin subunit alpha 4)
- KLHL27 (kelch like family member 27)
- NPBWR2 (neuropeptides B and W receptor 2)
- OXA1L (OXA1L mitochondrial inner membrane insertase)
- PAGR1 (PAXIP1 associated glutamate rich protein 1)
- PMP22 (peripheral myelin protein 22)
- RARB (retinoic acid receptor beta)
- RENBP (renin binding protein)
- TGFBR2 (transforming growth factor beta receptor 2)
- TNFRSF9 (TNF receptor superfamily member 9)
- TRAPPC3 (trafficking protein particle complex subunit 3)
- ZNF787 (zinc finger protein 787)
- ZNHIT3 (zinc finger HIT-type containing 3)

Down-regulated or lower (22):
- APEX1 (apurinic/apyrimidinic endodeoxyribonuclease 1)
- APOC4 (apolipoprotein C4)
- APOE (apolipoprotein E)
- ASGR2 (asialoglycoprotein receptor 2)
- ASPH (aspartate beta-hydroxylase)
- BRCA2 (BRCA2 DNA repair associated)
- C2 (complement C2)
- CHERP (calcium homeostasis endoplasmic reticulum protein)
- CLDN7 (claudin 7)
- DHTKD1 (dehydrogenase E1 and transketolase domain containing 1)
- DYNLL1 (dynein light chain LC8-type 1)
- ECD (ecdysoneless cell cycle regulator)
- EHD1 (EH domain containing 1)
- GDI2 (GDP dissociation inhibitor 2)
- GJB3 (gap junction protein beta 3)
- MYC (MYC proto-oncogene, bHLH transcription factor)
- NTRK2 (neurotrophic receptor tyrosine kinase 2)
- PLXNA1 (plexin A1)
- ST3GAL5 (ST3 beta-galactoside alpha-2,3-sialyltransferase 5)
- TIPARP (TCDD inducible poly(ADP-ribose) polymerase)
- TJP1 (tight junction protein 1)
- UBR7 (ubiquitin protein ligase E3 component n-recognin 7)

Set: CPC005 A549 6H-ro 90-7501-10.0
